Silenced gene: SH3BP5L
Species: Homo sapiens
Database: CM4AI KOLF21J CRISPRi Gene Perturbation Atlas, Harmonizome

Up-regulated genes (191):
ACER1 ACKR3 ACVRL1 ANGPTL3 ANO3 APOBEC1 APOF APOL3 ARHGEF15 ARL5C ARTN ASCL5 B3GALNT1 BARHL1 BATF BFSP1 BRI3 BTN2A1 C1QTNF1 C3orf80 CABP7 CACNG2 CAPSL CASQ2 CCN5
CDKL1 CFDP1 CHORDC1 CITED1 CLCN7 CLEC4C CPHXL2 CPNE6 CSKMT DACH1 DAO DHRS9 DHX16 DSG3 DYDC1 DYNLRB2 EEF1A2 ENTPD8 EPHA5 EVC EXTL1 FAM237A FDX2 FGF21 GABRR1
GABRR2 GATA5 GJA9 GJD2 GMCL2 GOLGA8R GPX2 GRM2 GSS GSTT2 GYPB HBZ HCRTR1 HCRTR2 HSD17B1 IL4 IMPG1 INPP5B IPO8 IRS4 ITGAM ITGBL1 KCNA6 KCNJ2 KHDC1L
KIF4B KLHL5 KLK15 KRT15 LMOD2 LRRC72 LYPLAL1 MAB21L1 MAGEA4 MDGA1 MLANA MOG MTNR1B MYC NAPSA NCOA7 NDST3 NDUFB1 NEMP2 NEUROD2 NEUROD4 NFKBIE NKX3-2 NLRP10 NPR3
OPTC OR14A16 OR14K1 OR6J1 P2RY2 PADI6 PAPOLG PDYN PEAR1 PELI3 PGC PIGZ PLAGL1 PLCXD3 PLD6 PNLIPRP3 PODNL1 POLDIP2 PRKRIP1 PRPH2 PRR12 PRR35 PSAPL1 PSMA8 PTGER1
PTGFR PTK6 PTPRQ QRICH1 RAB11FIP3 RASAL3 RASSF6 RBM3 REP15 RGS6 RPL14 RPLP2 RTL5 SDR9C7 SEL1L2 SERPINA10 SIGLEC15 SLC36A2 SLC37A1 SLC6A19 SLC6A4 SLC9A8 SLX1B SP6 SPAG4
SPATA46 SPESP1 SPINK9 SPINT3 SPMAP2 SRGN ST6GALNAC1 SULT6B1 SYT15 TACC3 TAF7 TANGO6 TARBP1 TAS2R13 TBATA TBL1X TBXT TEX11 TFR2 TGM4 TGM7 TGOLN2 THEMIS THSD8 THTPA
TMEM151A TMSB4X TNFRSF19 TPM3 TRIM15 TRPA1 TSPAN1 TSPAN18 TSPAN8 TTC9B UBE2QL1 UMODL1 VAC14 WASF1 WDR64 ZNF461
